# Genes Down-Regulated In Pvalb/Th-expressing Interneurons Of HD Patients Vs Control PMID32681824

Organism: Mus musculus
Source: Enrichr library HDSigDB Mouse 2021
Set type: gene signatures collected for Huntington's disease research
Resource: https://www.hdinhd.org/

Genes (1519):
Aacs, Aasdh, Abca1, Abca5, Abca6, Abca9, Abcb7, Abcc5, Abcd2, Abhd17b, Abhd18, Abhd6, Abl2, Acadm, Acap2, Acat2, Acbd6, Acer3, Aco1, Acot11, Actb, Actg1, Actn1, Actr10, Actr2,
Acvr1, Acvr1c, Acyp2, Adam32, Adam33, Adamts20, Adamts9, Adar, Adcy1, Adk, Adra1a, Aebp2, Aff3, Aftph, Agbl3, Agbl4, Agk, Agpat5, Agps, Agtpbp1, Ahi1, Akap1, Akap11, Akap6, Akap9,
Aldh5a1, Alg14, Als2, Amh, Anapc1, Anapc10, Angpt2, Ankar, Ankmy1, Ankrd10, Ankrd11, Ankrd13a, Ankrd26, Ankrd28, Ankrd29, Anks3, Anks6, Ankub1, Ano10, Antxr1, Ap1g2, Ap3b2, Apc, Aph1b, Api5,
Aplp1, Aplp2, Apoe, Apoo, Appl2, Aptx, Aqr, Arb2a, Arfgap3, Arfgef1, Arfgef2, Arfip1, Arglu1, Arhgap12, Arhgap22, Arhgap24, Arhgef9, Ark2c, Arl4c, Armc2, Armc8, Armc9, Armcx3, Armcx4, Arpp19,
Arpp21, Arsb, Arsg, Ascc2, Ascc3, Asic2, Asns, Asph, Atad2b, Atf6b, Atf7ip2, Atg14, Atp10d, Atp13a3, Atp1b1, Atp1b3, Atp2a2, Atp2b1, Atp2b3, Atp5pb, Atp6ap2, Atp6v1b2, Atp6v1d, Atp6v1h, Atp8b1,
Atp9b, Atr, Atrn, Atrx, Atxn2l, Avil, B2m, B3galnt2, B3glct, B4galt6, Babam2, Bach1, Baz1b, Bbof1, Bbs7, Bcat1, Bccip, Bche, Bckdhb, Bcl2l14, Bcl7c, Bcl9, Bclaf1, Bclaf3, Bdh1,
Bdp1, Bend6, Best3, Bex1, Bex3, Bex6, Bicc1, Bicd1, Birc6, Bmpr2, Bms1, Bptf, Braf, Brcc3, Brd1, Brwd1, Btaf1, Btbd8, C1qtnf7, C2cd3, C2cd5, Cabcoco1, Cabin1, Cables1, Cacna1b,
Cacnb2, Calcoco1, Calm1, Calr, Calu, Camk2a, Cand1, Canx, Capn7, Caprin2, Capza2, Carmil1, Cask, Cbr4, Cc2d2a, Ccdc14, Ccdc171, Ccdc191, Ccdc192, Ccdc59, Ccdc66, Ccdc82, Ccdc88a, Ccdc91, Ccdc92,
Ccnh, Ccnt2, Ccpg1, Ccser1, Ccser2, Cct2, Cd200, Cd2ap, Cd46, Cd99l2, Cdc42bpa, Cdh20, Cdh22, Cdh4, Cdh8, Cdk12, Cdk17, Cdkl2, Cdkl5, Cebpz, Cenpp, Cep162, Cep192, Cep290, Cep57,
Cep68, Cep83, Cep97, Cfap221, Cfap43, Cfap61, Cfap70, Chchd10, Chchd2, Chd1, Chd2, Chd7, Chd8, Chd9, Chga, Chgb, Chka, Chm, Chml, Chsy3, Chtop, Cirbp, Cirsr, Cisd1, Ckap5,
Ckb, Clcn3, Clec2l, Clhc1, Clip1, Clta, Cltc, Cmc2, Cmya5, Cnih3, Cnksr3, Cnot10, Cnr1, Cnrip1, Cntln, Cntn4, Cntn5, Cntn6, Cntnap4, Cntrl, Cog6, Col19a1, Col25a1, Col5a2, Colq,
Commd1, Cop1, Copb2, Coro6, Cotl1, Cox4i1, Cox5b, Cox7a2l, Cox7c, Coxfa4, Cplane1, Cplx2, Cpne4, Cpq, Cpvl, Crb1, Crebzf, Creld1, Creld2, Crhr1, Crim1, Crlf3, Crtac1, Cryab, Cryl1,
Csad, Csmd3, Cst3, Ctsl, Cttn, Cul1, Cul3, Cul5, Cux2, Cyb5d2, Cyb5r4, Cycs, Cyfip1, Cyld, Cyp2u1, Cyp46a1, Cyren, Cyth1, Cyyr1, Dach2, Dapk1, Dbt, Dcaf10, Dcaf5, Dcbld2,
Dchs2, Dctn4, Ddit3, Ddx18, Ddx24, Ddx46, Ddx5, Ddx50, Decr1, Dele1, Dennd1b, Dennd4a, Dennd4c, Dennd6a, Dgkb, Dgkd, Dgkh, Dglucy, Dhdds, Dhx29, Dhx32, Dhx36, Diaph2, Dicer1, Dip2a,
Dkk3, Dlc1, Dld, Dleu7, Dlgap2, Dmgdh, Dmxl1, Dnah9, Dnajb14, Dnajc1, Dnajc10, Dnajc2, Dnajc24, Dnajc3, Dner, Dnm1l, Doc2b, Dock3, Dph6, Dpm1, Dpy19l2, Drc4, Dscam, Dstn, Dtnb,
Dync1h1, Dync1i2, Dync2h1, Dync2li1, Dysf, Dzip1, Dzip3, E2f3, Echdc2, Edil3, Eefsec, Efcab6, Efemp1, Egfr, Ehmt1, Eid1, Eif1, Eif1b, Eif4a2, Eif4b, Eif5, Eif5b, Eipr1, Elf2, Elovl6,
Elovl7, Elp1, Elp2, Elp4, Emid1, Eml1, Eml5, Eml6, Emsy, Enah, Enpp5, Entpd3, Eny2, Ep400, Epb41l5, Epc2, Epg5, Epha4, Epha7, Ephx2, Epm2aip1, Ercc1, Ercc3, Ercc6l2, Ercc8,
Erich1, Ero1b, Esco1, Esf1, Esyt2, Etfa, Etfdh, Etv1, Evi5, Exoc1, Exoc6, Exoc6b, Exog, Exosc10, Eya3, Eya4, Fabp5, Faf1, Fam110b, Fam120b, Fam135a, Fam13a, Fam13b, Fam168a, Fam168b,
Fam184a, Fam228b, Fancm, Far1, Fastkd1, Fastkd2, Fat3, Fbxl13, Fbxl4, Fbxl5, Fbxo22, Fchsd2, Fdps, Fez2, Fgd4, Fgd5, Fgf13, Fgf9, Filip1l, Fktn, Flvcr1, Fn3k, Fnbp4, Fndc3a, Fnip2,
Focad, Foxj3, Foxn3, Foxred1, Fra10ac1, Fras1, Frmpd4, Frrs1l, Fth1, Fto, Fut8, Fut9, Gabrg2, Gad1, Gad2, Gak, Galnt1, Galnt11, Galnt13, Galnt14, Galnt2, Gan, Garem1, Gbe1, Gbf1,
Gcc2, Gcfc2, Gdap1, Gfm1, Gfod1, Gfpt1, Ggt7, Ghr, Gigyf2, Glmn, Glra3, Glrb, Glrx3, Glyr1, Gmds, Gmps, Gng7, Gnl1, Golga2, Golga4, Golgb1, Golt1b, Gosr1, Got1, Got2,
Gpalpp1, Gpatch2, Gpatch2l, Gpatch8, Gpcpd1, Gphn, Gpld1, Gpr107, Gprasp1, Gprasp3, Gpt2, Greb1, Greb1l, Gria1, Gria2, Gria4, Grik1, Grik4, Grin2a, Grip2, Gripap1, Grk4, Gsap, Gsk3b, Gstk1,
Gtf2e2, Gtf2i, Gulp1, Gusb, Hacd3, Hapln1, Hdac8, Hdac9, Hdx, Heatr3, Hectd1, Hectd2, Helq, Herc1, Herc2, Herc4, Herc6, Herpud1, Hexb, Hfm1, Hgsnat, Hhip, Hibadh, Hinfp, Hint1,
Hlcs, Hltf, Hmgcr, Hmgcs1, Hmgn1, Hmgn2, Hmgxb4, Hnrnpd, Hnrnpdl, Hnrnpk, Hnrnpl, Hnrnpll, Hnrnpm, Hnrnpr, Hook3, Hpca, Hs3st5, Hsd17b12, Hsd17b4, Hsp90b1, Hspa5, Hspbap1, Hspd1, Hus1, Hydin,
Ibtk, Ica1, Ica1l, Ice1, Idi1-ps1, Ifngr1, Ifngr2, Ift43, Ift54, Igf2r, Igfbp5, Il1rapl2, Il6st, Il7, Immp2l, Immt, Inpp1, Ints10, Ints7, Intu, Invs, Iqsec1, Irak1bp1, Iscu, Itfg1,
Itgb1, Itpr2, Jag1, Jak1, Jak2, Jakmip2, Jmjd1c, Jph4, Kansl3, Kat6b, Kcnh7, Kcnip4, Kcnk1, Kcnq1, Kctd1, Kdm5a, Kdm6a, Khdc4, Kif16b, Kif21a, Kif3a, Kif9, Kifap3, Kin, Kit,
Klhl1, Klhl13, Klhl2, Klhl20, Klhl23, Klhl28, Klhl32, Klhl42, Klhl5, Kmo, Kmt5b, Kndc1, Kpna1, Kpna3, Kpnb1, Ktn1, L2hgdh, L3mbtl4, Lancl1, Large1, Larp1b, Lars2, Ldah, Ldhb, Ldlrad4,
Lepr, Lhfpl5, Lhx6, Lin52, Lmbrd1, Lmf1, Lonp2, Lonrf1, Lonrf2, Lpcat2, Lpgat1, Lpin1, Lrp12, Lrp4, Lrpprc, Lrrc1, Lrrc2, Lrrc28, Lrrc39, Lrrc49, Lrrc7, Lrrc9, Lrrcc1, Lrrfip1, Lrrfip2,
Lrrn2, Ltbp1, Luc7l, Lurap1l, Luzp1, Lyplal1, Lysmd4, Lyst, M6pr, Maged1, Mak, Malt1, Maml3, Mamld1, Man1a2, Manba, Map1a, Map1lc3b, Map3k13, Map3k2, Map3k20, Map3k4, Map3k5, Mapda, Mapk4,
Mapk8, Mark1, Mark3, Max, Mbd5, Mboat2, Mbtps1, Mcc, Mcm3ap, Mdh1, Me1, Mecr, Med14, Med21, Med23, Med27, Mef2a, Megf11, Metap1d, Mettl15, Mettl24, Mettl25, Mettl6, Mfap3, Mff,
Mfn1, Mga, Mgat5, Mgmt, Micu1, Micu2, Micu3, Mipol1, Mkrn3, Mlh3, Mlxip, Mnat1, Mon2, Mpc1, Mphosph8, Mphosph9, Mpped2, Mprip, Mrap2, Mrpl33, Mrps16, Mrps25, Mrrf, Msh2, Msh3,
Msmo1, Mtcl2, Mtdh, Mterf4, Mtf2, Mthfs, Mtif3, Mtmr1, Mtmr4, Mtor, Mtrex, Mtus2, Mycbp2, Myo6, Myo9a, Myof, Myrfl, Myrip, Mzf1, N4bp1, N4bp2, N4bp2l2, Naa15, Naa16, Naalad2,
Naaladl2, Naca, Nagpa, Napg, Nbea, Nbeal1, Ncapd3, Ncbp3, Nckap5, Ncoa7, Ncor1, Ncor2, Ndel1, Ndfip1, Ndufa10, Ndufaf5, Ndufb9, Ndufv1, Necab1, Necab2, Nek1, Nek10, Nek9, Nelfcd, Neto1,
Nexmif, Nfe2l2, Nfib, Nfix, Nfx1, Nhlrc3, Nim1k, Ninl, Nipbl, Nipsnap2, Nkain3, Nktr, Nkx2-1, Nln, Nmd3, Nme4, Nme5, Nme7, Nmnat3, Nmrk1, Nnmt, Nnt, Nol10, Nos1ap, Noxa1,
Npas2, Npepps, Nptxr, Nqo2, Nr2c1, Nr2c2, Nrbp2, Nrcam, Nrf1, Nrsn1, Nsd3, Nsf, Nsmaf, Nsmce2, Nsun3, Ntn4, Nucb2, Nudt5, Numb, Nup160, Nup210, Nup214, Nup54, Nus1, Oat,
Obsl1, Oca2, Odf2l, Odr4, Oga, Ogdh, Ogfod3, Ogt, Ola1, Opn3, Orc2, Orc3, Ormdl1, Osbp2, Osgep, Ostm1, Otud4, P4ha3, P4htm, Pacs2, Pacsin2, Pan3, Pappa, Pard3, Parva,
Paxbp1, Pbp2, Pbrm1, Pcbp3, Pcca, Pcdh15, Pcdh8, Pcm1, Pcmtd1, Pcnx2, Pcnx4, Pcp4, Pcsk2, Pcsk5, Pdcd4, Pdcd6ip, Pdcd7, Pde10a, Pde3a, Pde5a, Pdgfc, Pdgfd, Pdha1, Pdha2, Pdia6,
Pdxdc1, Pdxk, Pdzd2, Pdzd8, Peli2, Pex1, Pex3, Pex6, Pgam1, Pgbd1, Pgm2l1, Pgm5, Pgp, Pgrmc1, Phactr4, Phc1, Phf20l1, Phip, Phka2, Phtf2, Phykpl, Pi4ka, Pigb, Pigl, Pign,
Pik3c2a, Pilrb2, Pitrm1, Pja2, Pkig, Pkn2, Pkp2, Plcl2, Plcxd3, Pld5, Plekhh1, Plpp1, Plppr4, Pls1, Pmm2, Pmpcb, Pms1, Pnisr, Pnma3, Pnn, Pnpt1, Pogz, Pold3, Polk, Pom121,
Pou2f1, Ppargc1b, Ppfibp1, Ppia, Ppip5k2, Ppm1k, Ppm1l, Ppme1, Ppp1r10, Ppp1r12b, Ppp1r1c, Ppp1r3e, Ppp1r9a, Ppp2r3a, Ppp6r3, Prelid2, Prepl, Primpol, Prkag1, Prkar1a, Prkd1, Prkg2, Prmt9, Pros1, Prox1,
Prpf40b, Prpf4b, Prpf6, Prr16, Prss12, Psap, Psma3, Psmd14, Psme4, Pspc1, Ptcd3, Ptpn18, Ptpn2, Ptpn4, Ptprg, Ptprn, Ptpro, Ptprr, Pum2, Pum3, Pura, Pus7l, Pwwp2a, Rab11a, Rab11fip2,
Rab18, Rab22a, Rab27a, Rab28, Rab2a, Rab3gap1, Rab3ip, Rab5a, Rab6a, Rabgap1, Rai2, Rala, Ralgapa1, Ralgapa2, Ralgapb, Ralyl, Ranbp17, Ranbp2, Rap1gap, Raph1, Rasa2, Rasgrf1, Raver2, Rb1cc1, Rbbp6,
Rbfox2, Rbks, Rbl2, Rbm25, Rbm26, Rbm39, Rbm41, Rbm6, Rbms1, Rbmx, Rbmxl1, Rc3h1, Rcan2, Rcn2, Rcor3, Rdx, Rel, Reps1, Rerg, Rev1, Rev3l, Rfc1, Rflna, Rftn1, Rfx7,
Rgs11, Rgs12, Rgs17, Rgs7, Rhbdl2, Rheb, Rhot2, Ric1, Ric3, Ric8b, Rictor, Rif1, Rimklb, Rims2, Ripor2, Rit2, Rlf, Rmdn2, Rmnd1, Rnd3, Rnf111, Rnf13, Rnf130, Rnf144a, Rnf149,
Rnf150, Rnf180, Rnh1, Rnmt, Rnpc3, Robo2, Ror1, Rpap2, Rpgrip1l, Rpl14, Rpl15, Rpl23a, Rpl24, Rpl29, Rpl30, Rpl31, Rpl35a, Rpl37rt, Rpl5, Rpl6, Rpn1, Rprd2, Rps19, Rps23, Rps24,
Rps27a, Rps4x, Rps6ka5, Rps6kc1, Rps7, Rptor, Rsf1, Rsrp1, Rtf1, Rtn4, Rubcnl, Rufy3, Rundc3b, Rybp, Ryk, Sap30, Saraf, Sart3, Sat2, Sbf2, Scaf11, Scaper, Scfd1, Scfd2, Scg2,
Scg3, Scg5, Sclt1, Scmh1, Scn3a, Sdf4, Sdha, Sdhb, Sec14l1, Sec22a, Sec23ip, Sec31a, Sec61a2, Secisbp2, Sel1l, Selenoo, Sema5a, Sema5b, Senp5, Senp6, Senp7, Serinc1, Serinc5, Serpinb9h, Setd2,
Setd5, Setx, Sfpq, Sfxn1, Sfxn4, Sgcd, Sgcz, Sgpp2, Sgsm2, Sh3bgrl, Sh3bp5, Sh3glb1, Sh3yl1, Shisa6, Siah3, Sil1, Sipa1l1, Slc13a3, Slc19a2, Slc1a1, Slc22a15, Slc24a3, Slc24a4, Slc25a12, Slc25a13,
Slc25a26, Slc25a27, Slc25a3, Slc25a36, Slc25a37, Slc25a5, Slc2a13, Slc30a5, Slc30a7, Slc35b4, Slc35f3, Slc35f4, Slc35f5, Slc36a4, Slc38a6, Slc4a10, Slc4a3, Slc4a4, Slc4a7, Slc4a8, Slc6a1, Slc7a8, Slc8a1, Slc8b1, Slc9d1,
Slco1c1, Slco5a1, Slmap, Sltm, Slx4ip, Smad9, Smap1, Smchd1, Smg1, Smg7, Smim8, Smyd2, Snap25, Snap91, Snrnp70, Snu13, Snx14, Snx24, Snx25, Snx32, Sod1, Son, Spag16, Spag9, Spata6,
Spata7, Spcs1, Spcs2, Spef2, Spesp1, Spg11, Spg7, Spidr, Spock1, Sptan1, Sqle, Sqstm1, Srd5a3, Srm, Srp14, Srrm1, Srrm3, Srsf10, Srsf11, Srsf4, Srsf5, Srsf7, St18, St3gal5, St6gal2,
Stac, Stard4, Stk3, Stk33, Stmn3, Stradb, Strbp, Strn3, Stx3, Stxbp1, Stxbp5, Stxbp5l, Sub1, Sucla2, Suclg1, Suco, Sugp2, Sult1a1, Sumf1, Supt7l, Supv3l1, Susd4, Susd5, Sv2a, Svil,
Syce1, Sycp2l, Syne1, Synpo2, Synpr, Syt14, Sytl2, Tacc1, Taf15, Taf1d, Taf2, Tango6, Tarbp1, Tasp1, Tatdn3, Tbc1d19, Tbc1d22a, Tbc1d32, Tbc1d9, Tbca, Tbck, Tbrg1, Tcaim, Tcerg1, Tcf25,
Tcf7l1, Tctn1, Tdrp, Tefm, Tenm2, Tent2, Tent5a, Terf1, Terf2ip, Tet2, Tex15, Tfcp2, Tfg, Tfrc, Thoc1, Thsd4, Thsd7a, Tial1, Timm23, Timp3, Tiprl, Tle2, Tlk1, Tll1, Tll2,
Tm2d1, Tm2d3, Tm6sf1, Tm9sf3, Tmcc1, Tmco4, Tmed4, Tmem131l, Tmem14a, Tmem168, Tmem184c, Tmem196, Tmem232, Tmem260, Tmem38b, Tmem50b, Tmem64, Tmem87a, Tmod2, Tmsb4x, Tmtc3, Tnrc6a, Togaram1, Tom1l1, Tpcn2,
Tpgs2, Tpm1, Tpm3, Tpp2, Tpr, Tpt1, Tpte, Tra2a, Traf5, Trak2, Trank1, Trappc12, Trappc13, Trappc9, Trim23, Trim33, Trim67, Trip11, Trip12, Trmt11, Trmt9b, Trnt1, Trpc1, Trpc3, Trpm3,
Trpm7, Tsc1, Tsc22d1, Tsga10, Tspyl2, Ttc1, Ttc14, Ttc17, Ttc21b, Ttc3, Ttc8, Tti2, Tuba1a, Tuba1b, Tubb2a, Tubb2b, Tubb4b, Tube1, Tulp4, Tut4, Tvp23a, Txnrd1, Tyw1, Ubap1, Ube2o,
Ube3a, Ube3c, Ubn1, Ubxn4, Uck2, Ufl1, Uggt2, Ulk3, Ulk4, Unc13b, Unc80, Upf3a, Upp2, Uqcc2, Uqcr10, Uqcrb, Uqcrc2, Uqcrh, Uri1, Uso1, Usp11, Usp14, Usp16, Usp25, Usp28,
Usp32, Usp33, Usp34, Usp37, Usp47, Usp53, Utp23, Uty, Vcp, Vezt, Vmp1, Vps35, Vps36, Vps41, Vps50, Vps53, Vps54, Vta1, Vwa8, Wasf1, Wbp2nl, Wdpcp, Wdr12, Wdr17, Wdr19,
Wdr27, Wdr37, Wdr6, Wdr70, Wdr75, Wnk1, Wrn, Wsb1, Wwp1, Wwp2, Xpa, Xpc, Xpo1, Xpo4, Xpot, Xrn2, Xrra1, Yaf2, Yme1l1, Ywhae, Ywhaz, Zbtb43, Zbtb7c, Zc3h13, Zc3h14,
Zc3h15, Zc3h8, Zc4h2, Zdhhc21, Zfc3h1, Zfr2, Zfyve16, Zhx3, Zkscan1, Zmat1, Zmym4, Zmynd11, Zpbp, Zranb2, Zranb3, Zscan18, Zscan5b, Zswim5, Zzef1

Study: PMID:32681824
